CPD001 PC3 24H-ambroxol hydrochloride-10.0
Homo sapiens, Enrichr library LINCS L1000 Chem Pert

Set type: genes differentially expressed after treatment with a drug or compound
Resource: https://clue.io/

Up-regulated or higher (47):
MEAK7 MVB12B PTPRA TGFBR2 PGRMC1 APPBP2 GDF10 ERAP1 CCL18 NPRL3 MPP3 CEP85 SNTB2 SEC61A2 GINS2 ASAP3 ITGB4 HSPA13 IFT74 IFT122 ANXA2P2 IL1R1 CDC42 EID1 DDR2
ASMT GCAT ATXN7L1 CDX1 CCDC40 HK1 BAZ2A MOG DBP CYLD CEP164 ANK2 LEPR PPAT ATF5 PPP1R17 JADE2 CAPNS1 DYRK1A KCNK7 NRG1 ARHGEF17

Down-regulated or lower (32):
AP1M2, CD164, UMPS, CLEC16A, HLA-DMA, B9D2, COPS3, NEU2, DOCK6, CHML, CCDC85B, GREM1, CEP135, ASF1A, NPY, KIRREL1, NUP93, CEND1, NOS2, FZD9, DYRK1B, ABCF3, AASS, RAB5C, CCNC,
LHFPL6, IL16, UBE3C, KCNN4, CLEC11A, BAD, BBOX1
